Organism: Homo sapiens
Source: Enrichr library HDSigDB Human 2021
Set type: gene signatures collected for Huntington's disease research
Resource: https://www.hdinhd.org/

Genes (197):
ABLIM2, ACTA2, ADGRG1, ADORA2A, AIFM3, APBA1, ARHGDIB, ARPP21, ASIC2, BRI3BP, CACNA1G, CACNA2D3, CAMK1G, CANX, CAPN5, CBARP, CBLN2, CD4, CDH19, CDKN1A, CEP170B, CHL1, CLIP2, CNTNAP4, CORO2A,
COTL1, COX5B, CPNE5, CSDC2, CTTNBP2, CTXND1, CXCL12, DCAF12L1, DCAF12L2, DRD1, DRD2, DSCAM, DTNB, ELAVL2, ELMOD1, FAM199X, FARP1, FGFR3, FHOD3, FOXP1, FRAS1, FRMPD1, FRMPD3, FXYD6, FXYD6P3,
GABRA1, GABRD, GFRA2, GJB6, GLRA3, GNAL, GNG7, GPR88, GPX3, HAPLN4, HIF3A, HMGA1, HSP90B1, HSP90B2P, HTR1A, HUNK, IMPACT, IQSEC3, ITPK1, KCNA4, KCNH4, KRT10, LAMP5, LCA5, LFNG,
LIG3, LNX1, LPL, LRRC58, LY6H, MAP6D1, MDGA1, MEGF6, MEIS2, MGAT4C, MINAR2, MYL12A, MYL12B, NDN, NDRG4, NDUFB1, NEAT1, NEXN, NOTCH4, NRXN2, OLFM2, ONECUT2, PABPC1L2B, PAK3, PALM2AKAP2,
PAQR8, PCDH8, PCP4, PCP4L1, PCSK1N, PCSK7, PDE10A, PDE1B, PDE7B, PDGFRA, PDGFRB, PDYN, PENK, PLCXD2, PLEKHA5, PLPPR1, PLXNA1, PLXNC1, PLXND1, PNMA8B, PNPLA2, PODXL2, POU3F2, PPP1R1B, PPP1R7,
PTGES3, RAB27B, RAB8B, RAPH1, RARB, RASGEF1B, RASGRF2, RASGRP2, RERE, RGS17, RGS20, RPL23A, RPL31, RPS27, RRAGD, RXRG, SCAI, SCN4B, SCUBE3, SDC3, SDC4, SEMA3C, SERPINA9, SERPINB1, SERTM1,
SGPP1, SGSM1, SHD, SHISA6, SHKBP1, SLC22A23, SLC24A3, SLC25A18, SLC25A37, SLC2A1, SLC5A3, SLIT1, SMARCC2, SMIM10L1, SNCB, STK26, STX6, STXBP2, SULF2, SULT1A1, SULT1A2, SULT1A3, SULT1A4, SYNDIG1L, SYT6,
TAC1, TBC1D8, TBC1D9, TGFA, TKT, TMEM196, TMEM200A, TMF1, TMOD2, TOX, TOX2, TPPP3, TRAF3, TSC22D3, VTN, VWA5B1, WDR1, YPEL2, ZBTB16, ZFP57, ZFP82, ZSWIM6

Set: Genes Changed In R6/1 Poor Vs R6/1 Good GSE135057
Study: GSE135057
